Gene set: A549 AZ 960 1ΜM 24H
Species: Homo sapiens
Database: Enrichr library Sciplex Drug Perturbation Signatures 2025
Set type: genes differentially expressed after treatment with a drug or compound
Resource: https://jaspar.elixir.no/

Up-regulated or higher (500):
ABCG2, ABTB3, ACAP2, ACOT9, ACTG1, ACTN1, ACTN4, ACTR2, ADAM15, ADSS2, AEBP2, AFF4, AFMID, AIFM1, AK1, AKR1B1, AKR1B10, AKR1C1, AKR1C2, AKR1C3, ALDH1A1, ALDH3A1, ALG3, AMOTL1, ANKRD28,
ANLN, ANO10, ANXA1, AOC1, AP2B1, APIP, APP, APRT, ARB2A, ARHGAP18, ARHGEF12, ARPC1B, ASTN2, ASXL2, ATG10, ATL3, ATP2B1, ATP5F1A, ATP5F1E, ATP5MC1, ATP5MJ, ATP6V1E1, ATP8B1, AUP1, AVPI1,
B4GALT4, BAZ1A, BAZ2B, BHLHE40, BMP6, BMPR1A, BOD1L1, BRI3BP, CADM1, CAMK1D, CAMSAP2, CANT1, CAPN2, CAPNS1, CARMIL1, CASD1, CCDC34, CCDC88A, CCND1, CCNY, CCT7, CD24, CD2AP, CD81, CDC123,
CDC16, CDC42EP3, CEACAM6, CENPB, CENPF, CEP290, CERS6, CFDP1, CHCHD10, CHD3, CLDN2, CLIP2, CLMN, CLPTM1, CMPK1, CMTM6, CNIH4, CNNM1, CNNM2, CNTN1, COPB2, COPS3, CORO1B, COXFA4, CPNE1,
CPNE8, CRY1, CSNK1G3, CTNNB1, CTNND1, CTSA, CTSD, CUL2, CYB5B, CYP2S1, CYP3A5, DAPK1, DCBLD2, DCLK2, DCTN1, DDX3X, DGAT1, DGKG, DHX29, DIAPH1, DIAPH2, DLG1, DMXL2, DNM1L, DNM3,
DNMBP, DOCK10, DST, DUSP6, DYNC2H1, DZIP1, ECT2, EFCAB14, EGLN1, EIF4A1, EIF4G1, EIF4G3, EIF5AL1, EIF5B, ELF3, ELOF1, EMC10, EMC7, EML2, ENO1, ENOSF1, EPHX1, EPS15, EPS15L1, ERBIN,
ERC2, ERO1A, EXOC2, EXOC6B, EZH2, FADS2, FAM107B, FANCL, FASTKD2, FBXL17, FDFT1, FKBP11, FKBP14, FNDC3B, FNIP2, FOXJ3, FOXO3, FOXRED2, FTH1, FTL, FUT8, GABRE, GALNS, GALNT10, GANAB,
GAPDH, GCNT3, GFOD2, GIPC1, GOLGA4, GPX2, GRK5, GSK3B, GSTP1, GTF2I, GXYLT1, HDLBP, HEXA, HIF1A, HIP1, HMGN3, HNRNPF, HNRNPR, HRNR, HSP90AA1, HSPH1, IFFO2, IMMP1L, INSL4, INVS,
IRF2BP2, ITGAV, ITGB1, JUP, KAT6A, KCNK6, KDELR1, KDELR2, KIAA0232, KIAA0319L, KIF3A, KIRREL3, KLF12, KPNA6, KRT18, KRT19, KRT8, KRT81, KTN1, LDHD, LGALS12, LHFPL2, LMNB2, LRIF1, LRIG1,
LRRC41, LRRFIP1, MACF1, MACROD2, MAML3, MAP1B, MAP2K2, MAP3K1, MAP7, MAPRE2, MARCHF5, MBNL2, MDM2, MEAK7, MED13, MED29, METTL15, MFSD12, MPDU1, MPG, MROH1, MRPL13, MTMR12, MTREX, MTRFR,
MUC5AC, MVP, MYL6, MYO18A, MYO9A, MYOF, MZT2B, NAP1L4, NCEH1, NCKAP1, NDUFAB1, NDUFB9, NDUFS1, NEDD4, NFE2L2, NHS, NPDC1, NPLOC4, NQO1, NR6A1, NRCAM, NRIP1, NSD1, NUP58, NUP62,
ORC4, ORMDL2, OS9, OSBPL3, OSGIN2, PAFAH1B1, PARD3B, PARD6B, PARVA, PCLO, PCM1, PDCD7, PDE4B, PDE7A, PDIA6, PDLIM5, PDZD8, PERP, PHF12, PHF14, PHKA1, PIGQ, PIN4, PKM, PLCXD3,
PLD3, PLEC, PLEKHH2, PLK2, PLOD1, PLOD2, PMEPA1, POLR2E, POMGNT1, POTEF, PPFIBP1, PPIA, PPP2CB, PPP4R3B, PPP5C, PRDM5, PRDX1, PRDX5, PRRC2C, PRSS23, PSMD1, PSMD14, PSMD8, PSME4, PTBP3,
PTGS2, PTMS, PTPN11, QSER1, RAB10, RABGAP1L, RALGAPB, RANBP2, RANBP9, RAP1GDS1, RB1, RBKS, RBM14-RBM4, RC3H2, RDH10, REEP5, REL, REXO2, RFX7, RIOX2, RNASEH1, RNASEK, RNF145, RNMT, RPL22,
RPL3, RPL31, RPL37A, RPL38, RPL6, RPLP0, RPS14, RPS19, RPS2, RPS6, RPS7, RPS8, RTN3, RTN4, S100A10, S100A4, S100A6, SAMM50, SCAF1, SCAF4, SCAMP2, SCAMP3, SCRN1, SDC1, SDK1,
SEC61A1, SERF2, SERPINE1, SF3B3, SFMBT2, SFTPA2, SKA2, SKAP2, SLAIN2, SLC12A2, SLC25A1, SLC25A17, SLC2A1, SLC2A13, SLC2A6, SLC35F3, SLC7A5, SLIT3, SLU7, SMAD3, SMC3, SNRPA, SNRPB, SNTB2, SNX29,
SNX6, SORT1, SOS1, SPTAN1, SPTBN1, SRP72, SRPK2, SSR2, STAT1, STAT6, STK11, STRN, STT3B, SUPT6H, SYNE1, SYNGR2, SYNJ2, SYNM, SYT1, SYTL2, TAB3, TAC4, TAF10, TAX1BP1, TBC1D5,
TBX18, TCF20, TEAD1, TESC, TFRC, TGIF1, TLE5, TLR6, TM4SF1, TM4SF18, TM7SF3, TMED10, TMEM68, TMTC3, TNFSF15, TNS4, TOMM40, TOR1AIP2, TPI1, TRAK1, TRAK2, TRIO, TRMT112, TSC22D1, TSKU,
TSNAX, TSPAN14, TSR1, TTC3, TTF2, TUBB, TXNL1, U2AF2, UBB, UBL4A, UBQLN1, UBR4, UBR5, UGDH, UGGT1, URB1, USP22, USP25, USP28, USP53, VASP, VCL, VEZF1, VGLL4, VIM,
VPS13A, VPS13C, VPS45, VWA8, WDFY1, WDR20, WDR59, WNT7B, WWOX, XPR1, XRCC5, XRCC6, YBX3, YLPM1, YME1L1, YWHAB, ZBTB7A, ZFHX3, ZFP36L1, ZMAT4, ZNF236, ZNF394, ZNF581, ZRANB3, ZSWIM9

Down-regulated or lower (500):
AAK1, ABCC1, ABCC3, ABCC4, ABHD12, ABR, ACACA, ACBD6, ACER3, ADPGK, AGAP1, AGFG1, AGPAT5, AGR2, AKAP12, AKAP13, AKT3, ALDH3B1, ANAPC16, ANKIB1, ANKRD17, ANXA11, ANXA4, AP3D1, APBB2,
APPBP2, AQR, ARHGAP11B, ARHGEF28, ARID1A, ARID1B, ARID2, ARID4B, ARIH1, ARSD, ASAP2, ASH1L, ASPH, ATAD2, ATG7, ATP2A2, ATXN1, ATXN10, ATXN2, BAZ1B, BCAS1, BCAS3, BCL2L1, BICC1, BLTP1,
BMPR1B, BPTF, BRCA1, BRIP1, BRWD3, BTAF1, BTBD7, BTBD9, C5, CACNA1D, CALU, CAMK2D, CAMKMT, CANX, CAPZB, CCDC57, CCDC91, CDC27, CDKAL1, CELF1, CEP112, CEP85L, CFH, CLIP1, CNKSR3,
CNTNAP3, CNTNAP3B, COA1, COBLL1, COPA, CP, CPEB4, CPLANE1, CRIM1, CRTAC1, CSE1L, CSGALNACT1, CSPP1, CSTPP1, CTBP2, CTPS2, CUL5, CYP4F3, CYRIB, DCAF5, DDX56, DENND1A, DENND4A, DERA, DHDDS,
DICER1, DIS3L2, DLGAP3, DNAAF9, DNAJC10, DNAJC11, DOCK1, DOCK4, DOCK5, DTNB, DUSP4, EFNA5, EGFR, EHBP1, EIF2AK2, EIF3H, ELF2, EML4, EPB41L4A, EPN2, ERC1, ERRFI1, ETFA, ETNK1, EVA1C,
EXD3, EXT1, EYA3, EYA4, FAF1, FAF2, FAM168B, FAM222B, FBXL20, FBXO17, FBXO28, FBXO34, FCGBP, FCHSD2, FDPS, FGA, FGD6, FGG, FHIT, FILIP1, FLOT2, FN1, FNDC3A, FOXK2, FOXP1,
GAB2, GABRB3, GARNL3, GART, GCLC, GCNT2, GDNF, GLIS3, GMDS, GOLGB1, GON4L, GOSR1, GPATCH8, GPC6, GPCPD1, GPHN, GPRIN3, GRAMD1A, GRK3, GSR, GTF2IRD1, H2AZ2, HACD3, HDAC4, HDAC8,
HECTD4, HERC1, HGD, HGSNAT, HP1BP3, HSP90B1, HSPD1, IDH1, IGF1R, IGF2BP3, IMMP2L, INTS1, IPO7, IPO9, IQGAP2, IRAK2, IRS2, ITGA3, JARID2, JMJD1C, KANTR, KCNT2, KHDC4, KHDRBS1, KIAA0319,
KIF3B, KIFC3, KLHL20, KMT2C, KRT7, KYNU, LAMB1, LAMC1, LARP1, LARP4B, LARS2, LGALS3BP, LGR4, LLGL2, LONP2, LPGAT1, LRMDA, LRP6, LRP8, LRRK1, LSAMP, LSM14A, LTBP4, LYRM4, MAP2K4,
MAP3K14, MAP3K20, MAP4, MAP4K3, MAPK10, MAPK1IP1L, MBNL1, MCU, MDM4, MED13L, MEIS3, MFHAS1, MFSD11, MGAT5, MGST1, MIS18BP1, MKI67, MKLN1, MLLT3, MLPH, MMS19, MON2, MORF4L1, MPRIP, MPZL1,
MSI2, MTFMT, MTHFD1L, MTOR, MTUS1, MUC5B, MYO1E, MZT2A, NAP1L1, NCOA2, NCOR2, NEB, NEK7, NEMF, NFATC2IP, NFIB, NHSL1, NIPA1, NKTR, NLN, NOL10, NONO, NR4A1, NRP1, NUDCD3,
NUMA1, NUP153, NUP98, OFD1, OPHN1, PAPPA, PARD3, PARN, PATJ, PAWR, PCDH9, PCGF6, PCMTD1, PDE10A, PDE3A, PDE4D, PDE8A, PDIA4, PDS5A, PHACTR2, PHC3, PHF20, PHGDH, PHLPP2, PIKFYVE,
PILRB, PIP5K1A, PKP4, PLAA, PLD5, PLEKHA5, PLIN4, POGZ, POLK, POU2F1, PPFIA1, PPIB, PPP6R3, PRC1, PRELID2, PREPL, PRKCA, PRKCE, PRKCSH, PRKRIP1, PRR11, PSD3, PSMC6, PSMD12, PTGR1,
PTK2, PTPN12, PTPRJ, PTPRM, PUM3, QRICH1, RABEP1, RAD51B, RAI14, RALY, RAPGEF2, RARRES1, RASA2, RBFOX3, RBM39, RBM6, RBMS1, RBMX, RBPMS, RCOR1, RHEB, RHPN2, RIOK3, RNF149, RNF19A,
RNF213, ROCK1, ROCK2, RORA, RPL19, RPL37, RPRD2, RPS5, RPS6KA3, RREB1, RSPO3, RUFY2, RUSC2, SAE1, SAMD4B, SBF2, SBNO1, SCAF11, SCAI, SCMH1, SEMA3C, SENP6, SEPTIN7, SESTD1, SFXN5,
SH3D19, SHANK2, SHLD1, SHLD2, SHPRH, SIPA1L3, SKIL, SLC23A1, SLC25A2, SLC25A21, SLC38A2, SLC45A4, SLC4A4, SLMAP, SLTM, SMIM44, SMURF2, SND1, SNRPA1, SNRPD2, SPATS2, SPRED2, SRGAP1, SRPK1, SRRM2,
SRSF4, ST3GAL3, ST6GAL2, STAT3, STK38, STK39, STRN3, STYXL1, SUCLG2, SUCO, SUMO1, SUPT16H, SVIL, SYAP1, SYNE2, SYNGAP1, SYT17, TACC2, TAF1, TAF1B, TAF3, TANC2, TANGO6, TANK, TASOR2,
TASP1, TBC1D2B, TBC1D8, TBCE, TCF25, TET3, TGFBI, THADA, THSD4, THSD7A, TKT, TLK2, TMEM156, TMEM164, TMEM245, TMEM65, TNKS, TNPO1, TNRC18, TNRC6B, TOM1L1, TOPBP1, TPT1, TPX2, TRAF3,
TRAM1, TRAP1, TRERF1, TRPC4AP, TTC28, TTC7A, TTLL6, TUBA1B, TUBD1, TXN2, TXNRD1, UBA2, UBAP1, UBAP2, UBE2D2, UBE2O, UBE2Q2, UBR3, UNC13B, UNK, URI1, USP14, USP15, USP32, USP36,
USP54, USP9X, VAPA, VCP, VEZT, VMP1, VPS35L, WDR33, WDR43, WDR44, WIPF1, WWC1, WWP2, XPO1, XRN2, ZBTB20, ZCCHC7, ZDHHC17, ZKSCAN1, ZMPSTE24, ZNF518A, ZNF609, ZNF618, ZNRF3, ZZZ3
